Organism: Homo sapiens
Source: Harmonizome dataset Carcinogenome Chemical Perturbation Carcinogenicity Signatures
Set type: small molecule perturbation
Association: gene-small molecule perturbation associations by differential expression of gene following small molecule perturbation
Measurement: gene expression by L1000 assay

Increased expression (1000):
COMP, BTK, GNAI1, CCDC92, SLC37A4, TIMP2, RALA, FCHO1, GHR, TBX2, TRAPPC6A, UBE2L6, RSAD2, TUBB6, ISG15, IGFBP3, ZW10, MX1, HERC6, STAT1, MYL9, IFI27, MMP23B, SQOR, ACSM5,
STIMATE, PTPN1, HOXA3, CTNND1, TES, ADAMTS2, OAS2, ARHGAP22, IFIT3, IFI6, CRYBA2, IL1B, IL1R1, IFI44L, JCAD, PDGFRB, SERPING1, BAX, CXCL2, ERV3-1-ZNF117, FPR3, CRYBA4, IFIT1, BMP4, C2CD2,
HAO1, USB1, SAMD9, RIGI, IRF9, FEZF2, PIK3R5, GHSR, LGALS9C, SMNDC1, EMX1, TRIM21, TLR4, PTGIR, SERPINE1, OMD, ARPIN-AP3S2, ARMCX4, NXF3, PLAU, SLC17A1, ARL4C, AOC2, GAS6, PLA2G2E,
OLFML1, ZFPM2, TBC1D8B, ACVRL1, GRIN2A, IQSEC2, CAB39L, FMNL3, PRSS23, SLC6A13, CAPN9, RRH, GHRH, EPHA3, CDK5R2, CEBPE, FGFR4, PCDHA10, CD300C, AIPL1, SLC9A3, ZNF257, TIMM50, DAB2, PCDHA9,
IL9, PPP1R14D, RBPJL, IL1RAPL2, CSRNP3, SLC19A3, NTN3, GMPR, ABCC8, KIAA0319, COQ8B, ZNF415, KCNB1, LRP3, CCNA1, PCDHGA1, AIFM2, GNAT2, RAP1GAP, OR2H1, ALX3, ZNF350, IFI44, SLC27A3, LIN37,
PHKG2, ACTL6B, DYNC2H1, FGF22, MYH9, DNAH2, UNC13A, CTRL, ADAM9, PODNL1, CDH11, COL11A1, MIMS2, PRKCQ, BRS3, POMC, CPSF4, SLC38A4, FAM246A, IL3, ZBTB39, IFNAR1, H2BC21, FAABTP, CYP17A1,
PID1, SCG3, SIGLEC8, AKT1, LIMS2, TCEAL9, OR2W1, PLGLB2, NUCB2, HLA-G, CDHR5, JHY, AMN, PAX8, OPN1MW3, CHRM5, PMFBP1, RTN2, E4F1, ANO2, ARSA, WDR7, SORCS3, PTK7, CPA4,
NHERF2, BCL2L10, POU3F3, PTPN21, SSTR4, PRSS50, CCDC71, TAS2R7, TRIM46, RASAL1, RBM12B, RAB11FIP2, RFPL3, PRELP, EPN3, IFI35, MSR1, APOBR, MYO1B, UBQLN2, AOC1, TXNRD1, IFNW1, ATRNL1, ANGPTL3,
TTPA, FSHB, ALAS1, FCGR3B, ZNF154, CA5A, LRRK1, FCGR2B, LTC4S, SLC6A12, NMBR, GLI2, SIK2, ARHGEF2, AQP8, MS4A2, RTL8C, GPRC5D, CDH22, PLXNB1, VASH1, IFT54, FGF23, RDH8, KERA,
CHAMP1, MEF2C, EDN1, ROBO3, PTK2B, IMPG1, ZNF440, KHDRBS2, RGSL1, DAO, PSMB9, MAPK10, MEPE, TMEM74B, MAP3K20, HS3ST2, ZIM3, GPR21, TRIM36, SLC4A5, DCTN1, SLC2A4, EFR3B, CIAO3, FST,
PTPRD, NHERF4, FRMPD1, HSFX2, E2F2, ART4, NECAB2, NHLH2, ARSL, MFAP2, NOTCH1, SNPH, CPEB3, SLC22A2, THRB, CAB39, ARID5B, MMP2, HAO2, MMP27, ZNF549, GATA6, CRYBB1, CRX, CHRNG,
ASXL3, TLR8, PRDM9, S1PR2, HOXC5, XAF1, PLSCR1, ITIH1, FFAR3, GNRHR, PCDHB8, NR5A1, FAT1, GARRE1, ZNF345, OPN1SW, LIFR, RDH16, TAS2R4, DNAI4, ITGAV, TMOD2, OR10H1, CLDN14, FSCN2,
JRKL, POU1F1, N4BP1, MAPK12, EPHA7, RCVRN, PDE12, LINC02210-CRHR1, NRDE2, C3AR1, BIRC2, CYSLTR2, PPARD, CYP3A43, MTMR10, HECW1, TBL1Y, THBS1, CCL15, CSHL1, GJA5, YIPF3, TBCEL, SMAD7, PPP1R13B,
TMPRSS5, TRHDE, ZNF749, IFT140, PILRA, ZBED2, HUNK, PEX5L, CA4, SUGCT, CRYGA, TM6SF1, ECM2, CMKLR2, TNS4, VPS53, ICAM5, SLCO1B1, OR3A1, DNMT3A, LAIR1, DEFA4, KRTAP5-3, PACS1, FARP2,
IFNA1, GUCY1A2, LRP2, FZD8, DOCK4, LOC100652777, CAMK1D, ADAP2, MMP17, CDADC1, SLC16A5, APOL5, CELA2B, CCNJL, SP100, FCER1G, PEA15, EPB41L5, FCN2, GFOD1, MPIG6B, ST8SIA3, OR1A2, AKAP5, WASF3,
LEFTY1, CNTN5, ITSN1, HNRNPC, COPZ2, PNLIPRP1, GLRA3, IL25, STK10, CYP2C19, SERPINI2, MOGAT3, ESM1, INSRR, DKK3, PRAMEF10, AJAP1, SOCS2, FAM90A1, GIPR, VSX1, ZNF500, SLC17A2, TPSD1, TAS2R16,
DGKI, SLC9A2, IFNA8, RALYL, IQSEC3, UGT2B10, CACNA1C, FCGR2A, FAM135A, CCDC30, CTSD, G6PC1, DSE, CNPY4, DCN, ZNF235, MYH15, RTEL1, SPTLC3, RAVER2, GTPBP2, SLC49A3, APOF, SIGLEC6, ZSCAN2,
RFTN1, CD37, PRH1-TAS2R14, HIC1, HSF4, FAM13C, ZNF85, SSTR2, CCDC177, KIF24, MSI1, FGF16, P2RX3, ITFG1, EXOC6B, NXPH3, PCDHGB5, EML3, OAS3, GRM6, PCDHGA10, CCL16, PYGO1, GJA9, ERBB4,
GPR27, SCN9A, DNASE1L2, ZNF688, MYO10, CD177, HECTD3, ADORA3, TNFSF12, TIGD6, CHRNB4, IFNA5, GRIN2B, RCBTB2, RASGRP3, OR1E1, TRPM2, KIAA0408, GRIA4, ASPN, PLA2G7, LRRC32, CTIF, KIF26B, ADAMTS7,
ZNF471, ACSM3, SCN3A, NAXE, LRTM1, PLA2G1B, DDX60, SLC15A3, TMEM184B, ARHGEF7, BAAT, GHRHR, RFPL2, ZNF682, OR2S2, RECK, GFOD2, PDE4A, KCNJ5, PLD3, GNAT1, GBA3, PSTPIP2, TMEM265, OXT,
SPSB1, SERPINB10, SBDS, TBX6, NTNG2, FAM110A, SLC29A3, KIFC3, VEZT, RFX3, HHLA2, IRGQ, CPLX2, MS4A12, TEX12, PCDHA6, WRNIP1, LHX3, HAND2, PPP6R2, ZNF613, AKR1C4, AMPD1, IL33R, MYH14,
TSC2, GABRQ, PBOV1, SCN2A, CAPN11, MEGF8, VPS13B, QPCTL, SPATA7, BEX4, PAX4, IFIT2, CBARP, TNR, CCR3, TREM2, PCDHGA11, NEUROD2, PITPNM3, CCDC57, CELA2A, TBX4, KCNH6, NPVF, WNT7B,
MZB1, GAL3ST1, NFATC4, KCNK5, CELF3, FETUB, GPR50, FKBP9, RFPL1, EMILIN2, PPP1R16B, TAS2R8, CALCR, GRM8, PGM5, EPAS1, INHBA, RPGRIP1L, CHRNE, SCN3B, USH1C, OR1G1, PMP22, FBLN2, ADH1A,
ANKS1B, LPA, PPEF1, FTCD, EHD2, CPLX3, GCM2, C8B, COL8A2, DNAJC6, MAGEC3, ZNG1A, GABRG2, HMOX1, OAS1, DGKB, CASS4, EFNB1, NAT8, AGBL3, SNTG2, GRM5, SPIN2A, MILR1, PDE6B,
LMAN1L, STON1, AP3B2, ANXA4, TRPC3, PLPPR3, UCP1, GH2, SH3TC2, MYO3A, LHB, GUCY2F, SLC17A3, PDZD7, ADGRG1, TEX11, CALHM2, H4C7, TEC, RNF186, KCNJ4, PXDC1, NPHP1, CLEC5A, PGPEP1,
ZNF407, RHOBTB1, NR1I3, KCTD15, SCN7A, GPR132, CACNA1B, OR10H3, GSC2, MINK1, CLCN7, POU6F2, CDX4, CEP164, RNASE12, ZNF250, GYS2, AFF3, SLC25A28, PTPRS, GGTLC1, DCC, OR12D3, BNC1, MED25,
RTP4, MAPK4, TRANK1, CDH6, FILIP1L, MBD1, ZNF514, PTGDR2, BCORL1, SARM1, GPR75, NDOR1, ACTN3, CABP5, OR2F2, ZNF157, TERT, PANX1, HLX, FSHR, CHRNA10, KATNB1, THPO, TACR3, ZNF93,
HOXD12, PDE6C, SIGLEC1, DNAH17, NACAD, RIPK1, PLCL1, GPR68, BMP8A, VENTX, PTGS1, KANK3, THY1, ADGRE3, KRTAP9-9, MRPS18C, PCDHB1, OR1D4, CFAP46, CLPS, WT1, TAS2R13, LGALS13, KRT35, SLC34A1,
MMP9, TCP10L, HAAO, CACNA1E, KALRN, TRIM49D2, SLC28A3, STAT2, TCP11, GRM7, ECHDC2, NHLH1, EFCC1, ZNF155, OR2J3, MAGI2, CCDC144A, CNPY3-GNMT, RSPH6A, OR11A1, MSRA, ATXN3L, PALM, ZFR2, CYP11B2,
THBS3, RGS11, SMURF2, PRKCG, GNB3, CCRL2, MAMLD1, INS, EPS15L1, AFF2, ZNF548, PSMB10, G6PC2, GAREM1, ZBTB44, PLA2G15, LAP3, CDIP1, ENPEP, PPARGC1B, TRPC4, DOK7, ANKRD44, GPR173, PAPOLB,
KRT34, AANAT, BCO1, LOXL1, GNG13, PDLIM1, DOT1L, PDXDC1, KLF8, PARP6, OPRK1, ZNF81, LRRC3, KRT12, FN3K, HHLA1, NGB, KANSL1L, ADAMTS6, KPLCE, DRD5, RNF170, PSG3, LRRC19, SUPV3L1,
CHRD, TSPAN2, TNFSF15, RTL8A, BEST2, ZNF214, CTAGE1, OMP, OSBPL1A, LUZP4, ADCYAP1R1, PCDH11X, ID4, TLN1, ZNF814, HRH4, CPA1, GBX2, USP27X, IL37, MAF, ADAM2, CELA3B, MOCS1, CTSO,
GPR25, MX2, SLITRK2, NEUROG2, CCDC121, STMN3, KRT3, SLC8A2, GRIK4, GJA3, ANGPTL2, ZNF667, ARHGAP8, TNP2, PTPRT, SLC22A11, DPEP1, EMILIN1, ALOX5, UGGT2, GABRA4, TNIP1, TAS2R9, KIF1A, JADE3,
DHX58, IFIH1, ASCL2, HEYL, KATNIP, NXPE4, MAPK8IP2, KCNQ2, SHH, SULF1, HHIPL2, SMURF1, OR2B2, ZNF701, LRP1B, TMEM140, CNKSR2, OR7C1, ZNF446, RAB40A, MYO16, FGD2, ESR2, MMP25, ACVR1B,
MSX2, PCK1, HLA-F, EXO5, ABCC10, PROZ, IFNA2, MBTD1, PDE8B, CYBB, GUCY2C, SLCO3A1, CDKL5, GALNS, BPI, MAGEA8, KCNIP2, NIPAL3, KIAA1549L, AGTR2, HTR1E, AVPR1A, ARHGAP25, RAD52, AADAC,
RPA4, NTN1, WNT2B, H2AP, USP47, ADAM21, GABRA3, AMOTL2, IFNA10, OTUD7B, GBP1, KL, CNOT6, CCDC68, PSG11, ZSCAN9, IL15RA, ODAD2, OR3A3, MBOAT7, ALDH8A1, DAGLA, ABCA1, MGRN1, XDH,
KCNH1, SEPTIN4, ELL, KLK15, RBM41, UGT1A8, TRPV2, ZNF221, KLK1, TCEANC2, TRHR, FRMPD4, RNF25, PWWP3A, ZNF492, GPR32, CHRNA4, ZNF550, TRPA1, NTF3, ZNF606, OSGIN2, VWA7, ARHGAP24, NOCT,
CHD6, ARSF, LOC124903372, TSHB, OR5I1, BMP8B, HTR1A, DACH1, NDRG4, F13B, SOWAHC, CIBAR1, TREH, PLA2G2F, IFNA6, CLDN6, LCN2, KRTAP1-3, KMO, HTR1B, DEFA3, CD248, TMEM223, CNTNAP3B, AMBN,
PPP2R5E, ST7L, WNT2, HBQ1, KRTAP1-1, ZNF671, PAPSS2, BHMT2, CARD9, TRIM49B, PCDHGA8, TRAPPC14, CPLANE2, CTRB2, HGD, PDYN, AKAP12, FGF5, SEC14L3, TRIM13, ZNF674, MACO1, SLAMF8, DIPK1A, CSH2,
EVI5, RAD21L1, CALY, GRK4, TSBP1, SCN11A, ZNF362, AICDA, TBX5, KCNA4, GRPR, UGT2B4, TDRKH, DNASE1, CYSLTR1, YIPF4, SNAI1, PTPRN, TRPC7, NSUN7, PDE7B, KCNJ1, INSL5, PFKFB3, GPRIN1

Decreased expression (1000):
OXA1L UQCR10 CDC20 KIF14 EZH2 CCNB2 ENOPH1 IARS2 C1QBP PSMG1 SLC25A46 ATP6V0B UBE2C B4GAT1 CCNA2 TIMM9 DCK MSMO1 PLK1 ADI1 PHKA1 HOXA5 TOP2A NNT LDHD
CDK1 POLE2 CCT5 HDAC2 GTF2A2 PCNA RNASE7 POLR1A ZDHHC6 STMN1 ECD GALE MAP3K4 CRTAP MCM3 TEX10 SUV39H1 C2CD5 BCL7B AGPAT5 ISOC1 CLPX LBR UBR7 TBP
CCDC59 ZNHIT3 SDHB CNOT7 RPA3 KIF20A TFB1M TTK OXSM NUP205 PCCB DLGAP5 PPIC CDK4 CARMIL1 ASPM FKBP3 TM9SF3 CCT6A CDC25B NEK2 AURKA SNRPE KANSL1 IMMT
PFN1 COMMD10 CDK7 BACE2 UBP1 TSPAN6 MRPL3 SNUPN NUP85 ANXA7 HAUS4 CENPN RTRAF MAD2L1 MRPS2 CHEK2 PCBD1 TMX1 MRPS27 NIPSNAP1 ITGAE ZWILCH CDK6 MOAP1 NUCKS1
CDKN3 EXOSC8 SNRPA1 UTP18 UBA2 TRA2B MAPKAPK5 UBB WDR12 YTHDF2 BIRC5 TDP1 MGST2 USP1 GEMIN2 KANSL2 PPP1R8 RACGAP1 FAM216A HDAC1 POLR2G NUP54 POLR2I ATG3 LAGE3
NCAPG2 NT5DC2 MYC ERH MRPS16 CBR3 TARBP1 SAC3D1 DBF4 SKIC2 MED28 PTGES3 NPR2 CRYZ TACC3 SYNGR3 GET1 NHERF1 RUVBL1 ACTR6 DDB2 CCNC PPA2 DEPDC1 RSAD1
GTF2H5 TMED3 PARP2 TRMT5 AFG3L2 TMEM168 UBE2E1 DDIT4 FRG1 PAXIP1 ALDOC RPL36AL PRUNE1 CASC3 LBHD1 APOO PRMT5 MNAT1 GNPDA1 NXT2 DPH2 NDUFB6 VRK1 NIPSNAP2 PBK
GCSH IFT52 SYPL1 MRPS7 TIPIN SDHC MIS12 FANCI YME1L1 DONSON SRPRB IDH3A SRP9 CSK CCT4 ALG6 PROM1 CKS1B SKIC8 MRPL58 EPRS1 RFX7 USP13 CDC123 SCYL3
TOMM20 PALB2 RPS6KA1 THOC7 MOCS2 DTL CBX3 ITGB3BP MRPL19 CENPA RAN HS2ST1 PRPS2 RDH11 SPDL1 SKP1 ASF1B RRM1 MYCBP DDX50 SEH1L TMEM183A OLA1 SDR39U1 MRPS18B
PIMREG SUMF2 TINF2 SF3B5 TAF9 PUF60 SLIRP RAI1 SLC35B1 EAPP DENR CDK2 NMD3 PPIE COQ2 CSE1L CCT3 DNM1L ATP6V0E2 HNRNPA2B1 DDX46 CKS2 RPS27 ANKRD17 CD58
PEX12 RBBP4 MIS18A MYO5C ICAM3 SH3D19 KRR1 FBXO5 CENPX CCT8 KRT10 GINS2 NUP43 TMED10 SLC41A3 PRELID3B ANAPC1 CHPT1 PDSS1 CCR7 MTPAP POTEF RPS15A COPS4 COX5A
ANP32E ACP6 TSNAX CACYBP HMMR GFUS LSM2 TUBG1 ALDH9A1 SUZ12 VTA1 HSD17B7 TSPYL1 XPO7 PSMA3 DEK MRPL33 COMMD3-BMI1 PSIP1 LSM3 MTO1 PALS1 HOXA10 PSME1 DNAJC9
NLGN4X GIN1 SIRPG TMEM109 FASTKD3 ACTG1 LYPLA1 SELENOT ABCE1 SUPT16H PCLAF IPO4 CSTF3 KAT7 NFS1 PPP1CA H3-3A COQ3 POLA2 TPX2 TCERG1 HLA-DRB4 UQCRC1 MRPL39 COASY
HAT1 TRIP13 EIF3D ARL6IP1 ANP32B GMPR2 CCNB1IP1 MDH1 EIF4A3 METTL18 TSKU KYAT1 CLTA COMMD8 HADHB MYL6B SSBP1 MELK ICE2 PFKP RHOT1 MRPL9 REEP5 RNFT1-DT YTHDC1
AMDHD2 KAT2A SIAH2 CAPN7 TCP1 NDUFC1 CENPU UQCRC2 RNMT ZMYND11 NSA2 BCL11B BMAL1 RBBP7 CENPS-CORT NEDD8 HOXA7 ABITRAM CAPRIN1 XPO1 TWF1 KIN RPS3A DCLRE1A WSB2
YEATS4 EMID1 GTF3C3 NPY GRSF1 PSMB4 GNPAT RFC3 RPL27 ATP5PO PITRM1 BBS4 NPM3 DARS2 GNL3 LANCL1 S100A3 SEC61A1 NUDT21 SF3B3 RPL41 PLAC8 DAZAP1 EIF1B CDCA3
RPL39 AXIN1 EEF1A1 IMPDH2 MPV17L-BMERB1 PRKAG1 PLP1 TIMM13 PIK3R4 NSF WDR82 UQCC1 ASF1A SPAG5 SLC35A5 TMCO1 DHX29 EIF4E SRSF3 G3BP2 ATP5F1B DIABLO ELAVL1 KIF18A TAF9B
PRC1 HDDC2 MRPS22 ZBTB35 EMC7 MRPL17 AKR7A2 SEC11A NCOA6 UQCRH CDC45 RPS15 IDI1 WDR83OS CNBP SF3A1 BCLAF1 SLC5A6 XPOT UQCRFS1 ACKR1 NOAZFP DDTL RPL36 MTREX
ATP5PF POLR3K PPP2CA HNRNPDL SPTLC1 TSPAN13 GLB1 SPPL2A TRIAP1 HPRT1 PRMT3 SNRPG LTF DCPS PSMD6 YAF2 MYZAP TP53 MLH1 SUCLG2 GHITM JADE1 SMARCB1 IMPA2 PRPF39
H2AC25 TMED1 PCNP PSMC6 SCAF8 EMC8 S100B HSPD1 LTN1 SLC9B2 TOM1L1 CCNI SF3A3 TBCA KIF15 RPS18 DCPH1 MRPL12 COMMD1 PRMT1 VBP1 GLRX5 TOP2B KIF2C SPTSSA
DMAC2L NDUFB5 POLA1 DLGAP3 ODAM RPL23A CHSY1 RETREG3 RSL24D1 INSIG1 GOLPH3 KIF23 HMGB2 CPNE3 NCBP2 UBE2S POLR2M NDUFAF4 TRIM28 PARP1 NUP37 TMEM135 HNRNPF MCUR1 TAF15
PXMP2 ENTR1 HOXC6 RHOA AIMP1 ETNK1 EXOC5 FBL RPLP1 EXOSC9 RPN2 RMDN1 NRN1 PIP4K2B HMG20A SEPTIN9 NME2 MTG1 PSMA4 POP5 SNRPD2 IARS1 RPS10 MPC1 PPP2R3C
GCH1 PPP1CB PSMB1 ATRAID HMGN1 HSF2 STAG2 ELAC2 HLTF RPLP0 LRPPRC MAPK1 TMPO ITK RMI1 HSPA4L SESN1 MICU2 CEP76 RPL21 RPS23 LYSET EXO1 PRAME YRDC
SNX2 RAD23B ZZZ3 MCM10 CMC2 REV3L H2AZ1 MRPS35 RTCB TCTN2 PTER TLCD3A NDUFB1 CNIH1 DDR1 FDFT1 EIF3I ZNF443 EVL RPS7 TFB2M CENPM BLMH NDUFS3 PES1
PDCD2 ADNP SMC4 ZNF148 ALDH1A3 NDFIP1 COX7A2 THAP7 ABCB7 MRPL42 SEMA4D NOL11 EIF4B PPIA PCGF2 CCT7 ARPP19 EMC9 SLC25A2 SERBP1 USPL1 LY6D RBM23 CTDNEP1 IL13RA2
ERAL1 NDUFB11 COPZ1 SLC25A5 ADSL TMA7 TMEM185B S100A2 NLRP2B ATP1A4 SEC23A CHCHD2 TM9SF1 UBE2NL MTCH2 TRMT11 NLRP4 EIF2B1 PIGH CAPZA2 CLPB UTP6 ECHS1 GADD45GIP1 GDI2
SNRPF TRPC4AP MRPL18 RPL32 MRPS30 PIP5K1B THYN1 UTP11 PCMT1 CREG1 NUS1 ATP5MJ PIGF IPO7 AUH LMAN1 TPD52L1 HMG20B TMEM14B SHCBP1 GABPA PIGP MPHOSPH9 RPAP3 OXCT1
DDX54 PPIH GPC3 SGCB FASTKD1 TOB1 MAPK9 PHGDH AACS RWDD1 PCIF1 SRSF9 STOML2 DCP2 PRPSAP2 COMMD3 LAPTM4B ZWINT ANAPC5 TARBP2 SAR1B SRSF7 RBM14-RBM4 TASOR NIF3L1
GMDS RPS13 CWC25 ECHDC1 ITGAL FIRRM LRIG1 NKRF AP1S2 RPS4X PLCG1 NAA15 MKRN2 BZW1 UCK2 FARSA ST20-MTHFS MATR3 IBTK PTTG1 CALR GPHN LIN7C LCMT2 IDE
NPC2 FN3KRP TLK1 RPL27A DNAAF2 SS18L2 SLC30A5 SLC22A5 HJURP PRPF4 UBA3 GGNBP2 GGCT ALG5 DHCR7 ETV1 KAT5 ATP5PB SERP1 ABCF3 PPM1H GPN1 KHDRBS3 CBX1 RSU1
TMEM106B METTL17 RHEB NISCH BRD2 NUSAP1 POLR3D ZBTB32 TMEM38B CARM1 PEBP1 BOLA1 HOXB7 HNRNPK RBM47 UBE2V2 RFC2 PDHA1 COCH SFRP1 PTCD3 MCM5 ZNF83 TBC1D3G ATMIN
CPVL ING3 MRPS33 PPP6C PPCS HNRNPD TMEM106C ZBTB11 HMGN3 STAMBP TRAPPC3 PDCD10 WWTR1 ATP5MC1 CTNNAL1 GPBP1L1 GRPEL1 RPL30 ACTR10 FASTKD5 KIF4A SRSF2 SMYD2 ELOA EPB41L2
COX7C GTF2E1 RUVBL2 SRP72 GOLGA7 RCAN2 PSPC1 INTS13 HDHD5 NUP160 PYGL DARS1 TIMM10B KIF18B EBNA1BP2 POLE3 KPNA2 EXD2 GEMIN6 KHDC4 PLPP2 ATP5IF1 IQGAP2 SPAG7 RPL9
ARFIP2 GPHRA HSBP1 SSR2 PDCD6IP RYK LSM5 MBIP PTPN2 OXLD1 NUP133 POLR2K RPP25 WDR1 KBTBD4 RAB5IF DHX9 MCCC2 CTSC YWHAB PARL EML4 BLVRA ARB2A NCAPH
LOC124905557 PGM1 SLTM CEBPZ PGRMC1 MEMO1 RNPS1 CAND1 ECT2 RRAGA HSPA14 PJA2 RCOR3 PSPH CTR9 HELZ ZNF263 BHLHE40 HINT1 TMED2 TP53RK IGBP1 MAK16 MRM2 ZNF143
SPCS1 PPP2R2A RPS6KA3 TIMM17B EIF3B ATP6V1A JARID2 LOC112694756 ALDH3A1 CHL1 UCHL5 NXT1 ANO10 SELL ERP29 NAT10 SNRNP25 PDCD6 MCM9 CHEK1 NAP1L1 GPN3 PSMG2 IKZF5 KPNB1
PCM1 HSDL2 RAB11A NDRG3 CEBPA NUBP2 POLR2H TUFM COG4 CHAF1B CCNF VMP1 TRAT1 UIMC1 LYRM2 ALDH18A1 KIF11 AMZ2 SLC27A5 BUD23 YY1AP1 SRFBP1 POT1 PLIN3 SNRPD3
HMGN2 KEAP1 GSTT1 SUB1 MSL2 CYCS CKAP5 COXFA4 CHTOP NOC4L CYREN KCNN4 PMS1 MAGEA12 P3H4 BARD1 SLC25A36 ATP1B3 COL9A3 BLM TAC4 RNGTT PARP16 TMEM187 TRAF3IP3
CCL21 BDH1 ARL5A CRYL1 PAICS PPM1G AIMP2 TOR1AIP1 GTSE1 LY75-CD302 GLRX3 RBMX HACD2 PCBP4 MAPK6 ELF2 PHF2 UNG XRCC5 PDK3 CHERP CPSF6 MRPL16 OIP5 ESD
COA3 ATG5 PRPF18 COIL S100PBP SPOP CNIH3 VPS26A TRH WTAP NPTN IPO5 HARS1 NSMAF ARHGEF3 EEIG1 UBE2M GPR171 CGRRF1 RXYLT1 GSTA4 SLC35H1 PRDX5 FAF1 TSPAN3

Set: CRCGN017_MCF10A.WT.HP_24H:H24
lithocholic-acid 11.03 um perturbation at 24 h in MCF10A.WT.HP (Carcinogenome)
